Gene set: CPC006 T3M10 6H-curcubitacin i-10.0
Species: Homo sapiens
Database: Enrichr library LINCS L1000 Chem Pert
Set type: genes differentially expressed after treatment with a drug or compound
Resource: https://clue.io/

Up-regulated or higher (98):
ABCD3, ACOX1, ACTL8, ACYP2, ADAMTS7, ADH5, ADRA2A, ADRA2B, AK2, AKR1B1, AMDHD2, ANKRD17, AP1M2, AP2S1, APOE, APOOL, AQP1, ARHGAP15, ARHGAP33, ARHGAP35, ASAH1, ATP11A, ATPAF2, ATXN2L, AURKA,
AXL, B4GALNT1, BAIAP2, BCAT1, BCKDK, BCLAF1, C11orf71, CA4, CACNG4, CACNG5, CALU, CARMIL1, CCDC59, CCL25, CCR9, CD44, CELF3, CEP104, CGGBP1, CHI3L1, CLDN7, CPS1-IT1, CTNND1, CYB561, DGCR11,
DPT, EIF4EBP2, ELF5, EN1, EPHA3, ERAP1, ESR1, F11R, FAM149B1, FAM153A, FBXL12, GATA3, GPC1, GYPA, H2BC4, H3C11, HCFC2, HDAC6, HGD, HNF4G, HOMER2, IGHA1, IKBKB, KIF14, KIF5C,
LAP3, MVB12B, NOS3, PIP4K2B, PLK1, PRCP, PTK2B, PWP1, RAD50, RAD51C, RNF167, SH3BP5, SMNDC1, SMYD3, SQOR, SYK, TAF1A, TCERG1, TFDP1, UBE2C, UBQLN2, UTP14A, ZMIZ1

Down-regulated or lower (78):
- COX7C (cytochrome c oxidase subunit 7C)
- GYG2 (glycogenin 2)
- BCKDHB (branched chain keto acid dehydrogenase E1 subunit beta)
- SERPINB13 (serpin family B member 13)
- RREB1 (ras responsive element binding protein 1)
- BBS4 (Bardet-Biedl syndrome 4)
- IGHM (immunoglobulin heavy constant mu)
- INTS9 (integrator complex subunit 9)
- CHEK2 (checkpoint kinase 2)
- VCAN (versican)
- SNHG20 (small nucleolar RNA host gene 20)
- ASAP2 (ArfGAP with SH3 domain, ankyrin repeat and PH domain 2)
- GABRR2 (gamma-aminobutyric acid type A receptor subunit rho2)
- MAP2K2 (mitogen-activated protein kinase kinase 2)
- BPIFA1 (BPI fold containing family A member 1)
- ULK2 (unc-51 like autophagy activating kinase 2)
- KIF17 (kinesin family member 17)
- AP1S1 (adaptor related protein complex 1 subunit sigma 1)
- PPP1R7 (protein phosphatase 1 regulatory subunit 7)
- PIGF (phosphatidylinositol glycan anchor biosynthesis class F)
- KCNJ12 (potassium inwardly rectifying channel subfamily J member 12)
- CPSF4 (cleavage and polyadenylation specific factor 4)
- BDH1 (3-hydroxybutyrate dehydrogenase 1)
- CTAG2 (cancer/testis antigen 2)
- TANC2 (tetratricopeptide repeat, ankyrin repeat and coiled-coil containing 2)
- TALDO1 (transaldolase 1)
- DBI (diazepam binding inhibitor, acyl-CoA binding protein)
- NCR3 (natural cytotoxicity triggering receptor 3)
- SPINK2 (serine peptidase inhibitor Kazal type 2)
- SRC (SRC proto-oncogene, non-receptor tyrosine kinase)
- AKAP13 (A-kinase anchoring protein 13)
- PPID (peptidylprolyl isomerase D)
- NBR1 (NBR1 autophagy cargo receptor)
- GBE1 (1,4-alpha-glucan branching enzyme 1)
- CRY2 (cryptochrome circadian regulator 2)
- CPA2 (carboxypeptidase A2)
- KIR3DX1 (killer cell immunoglobulin like receptor, three Ig domains X1 (pseudogene))
- IL16 (interleukin 16)
- COL4A3 (collagen type IV alpha 3 chain)
- MEIS3P1 (Meis homeobox 3 pseudogene 1)
- PHKA1 (phosphorylase kinase regulatory subunit alpha 1)
- PUF60 (poly(U) binding splicing factor 60)
- REEP4 (receptor accessory protein 4)
- ZNF83 (zinc finger protein 83)
- PRNP (prion protein (Kanno blood group))
- CRB1 (crumbs cell polarity complex component 1)
- DPF2 (double PHD fingers 2)
- PTPN13 (protein tyrosine phosphatase non-receptor type 13)
- ABI2 (abl interactor 2)
- ATP6V0E1 (ATPase H+ transporting V0 subunit e1)
- EXOSC4 (exosome component 4)
- PPIC (peptidylprolyl isomerase C)
- CCL2 (C-C motif chemokine ligand 2)
- AAGAB (alpha and gamma adaptin binding protein)
- NPDC1 (neural proliferation, differentiation and control 1)
- SRCAP (Snf2 related CREBBP activator protein)
- BZW1 (basic leucine zipper and W2 domains 1)
- ACSF2 (acyl-CoA synthetase family member 2)
- IGSF3 (immunoglobulin superfamily member 3)
- KAZN (kazrin, periplakin interacting protein)
- ASGR2 (asialoglycoprotein receptor 2)
- CASP7 (caspase 7)
- ATP6V0A1 (ATPase H+ transporting V0 subunit a1)
- JMJD7 (jumonji domain containing 7)
- ADGRG1 (adhesion G protein-coupled receptor G1)
- CLCNKB (chloride voltage-gated channel Kb)
- PPP1R14B (protein phosphatase 1 regulatory inhibitor subunit 14B)
- RPA1 (replication protein A1)
- KNG1 (kininogen 1)
- FRMPD1 (FERM and PDZ domain containing 1)
- ELK1 (ETS transcription factor ELK1)
- MTMR7 (myotubularin related protein 7)
- INO80B (INO80 complex subunit B)
- UBR7 (ubiquitin protein ligase E3 component n-recognin 7)
- ITCH (itchy E3 ubiquitin protein ligase)
- TRAP1 (TNF receptor associated protein 1)
- KCNK5 (potassium two pore domain channel subfamily K member 5)
- KRT31 (keratin 31)
